Gene set: CPC019 HT29 6H-BRD-K46692335-10.0
Species: Homo sapiens
Database: Enrichr library LINCS L1000 Chem Pert
Set type: genes differentially expressed after treatment with a drug or compound
Resource: https://clue.io/

Up-regulated or higher (13):
- ASAP3 (ArfGAP with SH3 domain, ankyrin repeat and PH domain 3)
- CDHR1 (cadherin related family member 1)
- HOXA10 (homeobox A10)
- CASP10 (caspase 10)
- ERLIN1 (ER lipid raft associated 1)
- USP22 (ubiquitin specific peptidase 22)
- CLPX (caseinolytic mitochondrial matrix peptidase chaperone subunit X)
- NOTCH1 (notch receptor 1)
- CLN8 (CLN8 transmembrane ER and ERGIC protein)
- MNAT1 (MNAT1 component of CDK activating kinase)
- IL17RC (interleukin 17 receptor C)
- TMEM258 (transmembrane protein 258)
- ADH5 (alcohol dehydrogenase 5 (class III), chi polypeptide)

Down-regulated or lower (10):
ACOX1, ATP6V0A2, IPO7, LHCGR, NTRK2, PPP2R5D, SYNRG, TDRD3, TRAPPC13, TSKU
